Organism: Homo sapiens
Source: Harmonizome dataset LINCS L1000 CMAP Chemical Perturbation Consensus Signatures
Set type: small molecule perturbation
Association: gene-small molecule associations by differential expression of gene following small molecule perturbation
Measurement: gene expression by L1000 assay

Increased expression (57):
- MEF2C (myocyte enhancer factor 2C)
- DRAP1 (DR1 associated protein 1)
- PDE6A (phosphodiesterase 6A)
- GRIK4 (glutamate ionotropic receptor kainate type subunit 4)
- INTS5 (integrator complex subunit 5)
- EXOC2 (exocyst complex component 2)
- RPS3 (ribosomal protein S3)
- TBP (TATA-box binding protein)
- HES2 (hes family bHLH transcription factor 2)
- ICAM4 (intercellular adhesion molecule 4 (Landsteiner-Wiener blood group))
- LDB1 (LIM domain binding 1)
- ZNF467 (zinc finger protein 467)
- PAICS (phosphoribosylaminoimidazole carboxylase and phosphoribosylaminoimidazolesuccinocarboxamide synthase)
- KCNQ4 (potassium voltage-gated channel subfamily Q member 4)
- EOLA2-DT (EOLA2 divergent transcript)
- MLLT3 (MLLT3 super elongation complex subunit)
- TPD52L2 (TPD52 like 2)
- INSRR (insulin receptor related receptor)
- LRBA (LPS responsive beige-like anchor protein)
- ZNHIT1 (zinc finger HIT-type containing 1)
- RPS5 (ribosomal protein S5)
- GPC3 (glypican 3)
- RPL3 (ribosomal protein L3)
- SLC26A3 (solute carrier family 26 member 3)
- CEP68 (centrosomal protein 68)
- RAB8A (RAB8A, member RAS oncogene family)
- MYF6 (myogenic factor 6)
- TSBP1 (testis expressed basic protein 1)
- CCND2 (cyclin D2)
- SPINK2 (serine peptidase inhibitor Kazal type 2)
- GVINP1 (GTPase, very large interferon inducible pseudogene 1)
- MKS1 (MKS transition zone complex subunit 1)
- TCTN3 (tectonic family member 3)
- CLTC (clathrin heavy chain)
- STT3A (STT3 oligosaccharyltransferase complex catalytic subunit A)
- NDUFA10 (NADH:ubiquinone oxidoreductase subunit A10)
- LUZP2 (leucine zipper protein 2)
- PAAF1 (proteasomal ATPase associated factor 1)
- WDR70 (WD repeat domain 70)
- TCTA (T cell leukemia translocation altered)
- EIF2B1 (eukaryotic translation initiation factor 2B subunit alpha)
- CATSPERG (catsper channel auxiliary subunit gamma)
- WDR33 (WD repeat domain 33)
- IGHMBP2 (immunoglobulin mu DNA binding protein 2)
- RPS6 (ribosomal protein S6)
- MTA2 (metastasis associated 1 family member 2)
- ARPC1A (actin related protein 2/3 complex subunit 1A)
- SCARB2 (scavenger receptor class B member 2)
- POU6F2 (POU class 6 homeobox 2)
- CABP2 (calcium binding protein 2)
- TMC7 (transmembrane channel like 7)
- HLA-E (major histocompatibility complex, class I, E)
- APOB (apolipoprotein B)
- FGF9 (fibroblast growth factor 9)
- INTS12 (integrator complex subunit 12)
- TSHR (thyroid stimulating hormone receptor)
- EIF2B2 (eukaryotic translation initiation factor 2B subunit beta)

Decreased expression (51):
COPS7A SUZ12 UBQLN4 PRPH2 HAUS2 HSPA2 HS2ST1 PHIP EIF5 KIR2DL1 NPAS2 NDUFAF5 RIMBP2 BMAL2 MFSD12 UNC13A ATP11A EBLN2 CNTN2 SGK1 PLPPR4 ZNF160 PGS1 DAPP1 BTN1A1
SYN1 TAOK1 QTMAN GPR12 BTK GTF2H3 ARF6 CYP19A1 PSMD4 GFPT2 CHST4 OLR1 CHRNA10 NXPE3 OR1G1 LCOR TRIM29 CSF2RA UTP6 PODNL1 AHI1 ZNF839 PTGS2 NTSR1 PTK2
ZNF721

Set: BRD-K43692189
